Organism: Homo sapiens
Source: Enrichr library L1000 Kinase and GPCR Perturbations
Set type: genes differentially expressed after knockdown, knockout, mutation or overexpression of the named gene
Resource: https://clue.io/

Up-regulated or higher (300):
CASS4, TRMT44, RGS9, EMX1, HOXD12, RBFOX1, DNAI1, EPB41L5, OR2B6, WSCD2, FAM224A, ZNF208, CCDC33, BZW2, GH2, ZNF81, TMEM94, CASP8, KCNK13, PANK4, NRDE2, XYLB, POU1F1, KDELR1, CBX2,
BRCA2, CFAP45, KLF17P1, H4C6, CACNA2D3, BBS4, KCNJ13, ARHGAP4, GNB1L, TTLL1, HSF2, AKAP5, IL3RA, SNTG2, ANKRD53, AFF2, ZNF507, ACOXL, LPIN1, HLA-DOA, AMELX, FAM215A, MC3R, ARB2A, SNRPA,
MIR622, HNF1B, NPAS1, KCNH4, MBL1P, CDKL5, PEX5, RPL15, MAP3K10, ICOS, PCDHGA11, MYO7A, ADRB1, FBXO4, CFAP46, CPNE7, LOC100127886, LYRM9, STOML2, PDCD5, CNTNAP3B, ZNF771, GARNL3, YPEL1, CHKA,
RING1, BIRC3, GPR137, SHOX2, ENTPD2, KDM4D, KCNE1, ADRA1A, LZTS1, OR1F2P, GSC2, IFNA2, BCL11B, HLA-A, FAM106A, COL19A1, ABCG1, KLHL4, MYH6, FBXW4P1, LOC100505960, RREB1, EYA4, ADGRB1, RBM17,
SPATA31C2, COQ8B, PFKFB2, FOXD3, MYCT1, SPI1, TARS2, FGF8, LIN37, DCAKD, MRPS15, DYM, HMGN1, LIPC, MATN4, CHAT, TBC1D10B, RYK, ZSCAN2, SQSTM1, PRO2964, ZBTB20, ZNF134, NPHS1, ERCC2,
UBA6, MLL4, PDE6C, LIMD2, KCTD17, PPIAL4A, LILRP2, CIITA, RASSF4, RAI2, L3MBTL1, SPACA1, GALR2, SSTR5, ITGB1, THTPA, GPR52, FLJ21369, S100A5, NEK1, POU3F2, FZD9, PSPN, NUDT3, GJC1,
MAP3K11, KIF25-AS1, ABCC8, IL22RA1, OR51E2, BTF3P11, NBPF10, CNR2, PTMS, FLII, UBTD1, GPR157, SOCS7, CPOX, HCRT, ATN1, NOTCH1, CDH20, AGAP2, ANKRD55, MYO7B, TYMS, OR2J2, HCFC1, ERN1,
LATS1, DCC, PRICKLE3, OR2F2, SARS2, SPATA1, TFIP11, H1-2, AMOT, GFER, RAD21L1, AAK1, VHL, ZIM2, HESX1, HDLBP, AKT2, ZNF484, PPP1R3A, RHBDL1, ALOX15, IL2RG, PCDH11X, ZNF157, ZNF334,
REPS1, NUP54, RRAD, MAPK8IP1, FCER2, SEMA6A, TRIM15, PAK1, ZNF606, ABCB11, LHCGR, ADCK2, ZNF780B, TMEM259, ST8SIA5, PPARA, LINC00342, PRRC2A, DKFZP434C153, CLEC4A, IGHA1, TRPC3, DOT1L, GDNF, GFOD3P,
LOC100507164, KANSL1L, SOCS1, ZNF135, BTNL3, LOC100287590, ABHD18, NAG18, NEK11, DHX40, ICE1, METTL25B, LOC100499177, PIDD1, PAX3, CCT8L2, MYH15, GML, ELOA2, LBX1, CDY1, OR1A2, KRTAP4-7, AGR2, RALGAPA1,
ZNF862, NPR3, CR1, GOLGA5, SOX3, PLCH1, PREX2, DMRT1, LCP2, ZNRD2, GTF2E2, RBBP4, ZNF749, MAG, POU5F1P4, MUSK, ANAPC2, CDKL2, VSX1, TBCD, GAS8-AS1, ART4, OR3A2, PILRA, SMARCA4,
TACC3, RAD51B, SIGLEC7, NPHP4, PPA2, CCAR2, ADGB, KANSL2, AMZ2, BMP8B, WRN, SCN1B, GALR1, ZIC4, UBE2E3, FKBP8, GPR25, RNF2, MBD3, TACR1, DCHS1, TTBK2, FOXN3, CDC27, PAPOLB

Down-regulated or lower (300):
FBXO24, SLC7A4, EIF3J, ROR2, SLC25A21, RPL21, ZHX3, ZC3H14, BCKDHB, IZUMO4, BAZ2B, CNOT8, GPR107, VAPB, NAV3, PILRB, RANGAP1, ORC5, CCR5, CD163, NPPA, HHIPL2, ADGRG3, SNX1, PCDHGA9,
EPS15L1, KMT2A, INCENP, ENGASE, TRAPPC4, CDKN2AIP, TEDAR, PISD, FASLG, PHLDB1, GJB1, ZNF609, KCNH2, RPL7A, INPP5B, ARMC7, ABRAXAS2, GPR45, BTN1A1, INPP5J, ARNT2, DEK, TMED2, TMEM100, SPRYD7,
WASF1, TMEM208, UGGT2, HPS5, PKIG, RTCA, COX11, TRIM17, TNS4, DLGAP1, KIF18A, SMPDL3B, XIAP, NUP50, GSTM1, TYRO3, TMEM63A, ADA, LAMTOR5, CDH8, DAZAP2, RAP1B, TTLL5, HSD17B14, PATZ1,
IFIT5, LALBA, CSTF1, ETV2, HNRNPU, FBXL5, NAB1, CST7, CAMK2G, POF1B, ELOVL5, CIAPIN1, KPNA6, TPGS2, TIPARP, APAF1, CCDC91, TPPP, PRKAG1, PPP1CB, HS3ST3B1, ADCY6, PPDPF, ZMYM4, PTGER2,
PAK6, ARCN1, PHEX, CAMKK2, NAT2, GREB1L, SCO2, CLTB, NRL, GOLGA7, TGFBR1, CD5L, SMG6, COL16A1, MRPL48, MIA2, ARFRP1, RNASEL, PARVA, BRCC3, CDKN2B, TWIST1, DNAJC9, SIGLEC5, LNPEP,
FOXC1, PICALM, NPY2R, DPP8, ATXN7L1, SH3TC2, RPLP0, MAD2L1BP, VRK1, NOX3, HTR3A, RINT1, MICAL2, IL17RC, TUBB1, TRIT1, RAB3GAP2, C14ORF56, MED4, RBM34, GMEB1, IGF1, POLR2K, RAB5B, NFX1,
LRCH1, SLC13A2, VIPR1, ARHGEF11, PTPN18, SLC9A6, CCNT2, VCL, WDR77, TERF2IP, PCF11, S100A4, MED8, SUOX, LCE2B, PSMG2, POLR1B, URGCP, AVEN, MICU1, CORT, LINS1, FAM114A2, SLC6A5, TJP1,
ZDHHC8BP, EIF4A2, LRRC8E, SLC2A5, RSRC2, MFSD1, RAB27A, RPS12, COX7C, TUBA1A, BACH1, RTN4, RNF13, DERL2, CD38, B4GALT2, LIN7C, VPS33B, CRNKL1, BTN2A1, TRMO, NAA16, SMC2, AKAP7, PUS7L,
HTR2A, NOS2, MFN1, COIL, SNTB2, GDF15, MSH3, ADM2, MC1R, VPS13D, EXOSC2, GPR31, KRT37, KDM3B, METTL1, MTHFS, CLIP1, PASK, DOC2B, PRKRA, PAF1, CMKLR1, IRF8, OR7E36P, GABRR1,
EDAR, KPNA1, HNRNPH1, WFDC2, POLDIP3, PIM1, TNFRSF10D, RNGTT, PRKAB1, METTL2B, CBL, ROBO4, PDE10A, LINC00837, CDK13, CRYGC, API5, MISP, FMO6P, PCMT1, DNAJC8, FNDC8, RPL6, RBM23, TNFSF12,
N4BP2L2, EIF5A2, RGS11, AASDHPPT, FEM1B, ITSN2, RAB13, STMN1, RNF8, ITGA9, ANKS1B, NGRN, TMPO, FEZ2, NUP188, TMEM242, QPCTL, TJP2, LINC01963, ITPKA, ACOT13, CNTNAP2, C6orf120, LOC100131532, PDCD1LG2,
ATP10A, HSPA12A, NOTCH2, RFX3, RPL7, CSTF2, CELSR2, TNMD, ARK2N, DDX27, LIPG, SHTN1, GOLGA1, PAK1IP1, LGALS3, BORCS8, ACTR2, NUFIP1, LDLR, EIF1, PKP3, CCT5, PAX5, PHF20L1, PHYHIP

Set: GPR160 knockdown 96h HEPG2
